Organism: Homo sapiens
Source: Harmonizome dataset CM4AI KOLF21J CRISPRi Gene Perturbation Atlas
Set type: gene perturbation
Association: gene-gene perturbation associations by differential expression of gene A following perturbation of gene B
Measurement: gene expression by RNA-seq

Increased expression (261):
FAM81B, FAM90A1, CDKN2B, PON1, DCAF4L1, NOTO, STKLD1, CAMK2A, PTP4A1, GLIPR1L2, VTCN1, FLI1, BSX, SMCO3, NLRP1, GPRC5A, ANGPTL7, SLC34A2, HEPHL1, TRPM5, ASAH2, LGR5, P2RX1, LOC124902436, PHF24,
CFAP47, VSIR, CLEC2A, UMODL1, KCNE1, ERFE, ZNF233, TAFA3, CPLANE2, F2, C2orf80, MFAP5, TNFSF15, NPSR1, PLAAT2, CSMD3, PRL, SIGLEC1, XCL1, TLX2, GYPB, OC90, SPDYE9, TAS2R19, LOC122526780,
LOC105378220, ABCA4, HES2, RNASEL, CIMAP1C, BTBD16, CSP2, SPACA1, PRELID2, DNAAF6, EZHIP, MINDY4B, CRYGB, B3GNT9, ATOH7, C10orf143, LOC112694756, TSHZ1, OR1R1, DDN, TMIGD1, PLB1, C1QTNF2, ZNF257, HAPLN2,
DNASE2B, SCRT1, DDC, CATSPER3, PGA5, VCX3B, VCX3A, SF3B6, LTB4R2, OR6F1, ASB5, ASB2, BDKRB1, ACE2, OPN5, CD79A, DSG1, CHRD, USP26, SCN2B, SERPINA10, IL22RA1, CD160, SMIM41, NOXO1,
PGBDF, ASB15, FGF22, NYAP2, MT3, ELAVL4, ZNF99, RNF151, MS4A6E, NDRG1, CES4A, RASL10A, SLC4A9, INHA, KRT3, OLFML1, COL11A2, TMEM150B, CYP26B1, FOSB, PDCD1, HOPX, ANKS4B, DCDC2B, ACSM4,
FBXO40, ANKRD33, ALOX5AP, STMND1, PAGE2B, CHI3L1, ZNF132, RAD21L1, KLHL41, WFDC6, GOLGA6B, SULT2A1, NIPAL4, HKDC1, CLEC4C, TRIM55, CXCR6, AQP6, BTNL8, DRD2, NUPR1, CSTA, DSC1, RNF112, PRPH,
ITGAX, RTN4RL1, DUOXA1, GJB4, ADRA1B, SERPINB8, LAMB4, TM4SF19, ZPBP, GOLGA8R, NLRP5, GOLGA8Q, SYTL4, PHOX2A, NLRP6, MAGEC3, GPD1, PORCN, ANXA1, APOL1, HLA-DOB, NEUROD2, KCNJ15, SAMD7, BEAN1,
SIGLEC15, OR56B1, MLC1, RERGL, UBXN10, PRSS38, RTBDN, JPH2, GOLGA6C, CNTD1, FAM156A, C22orf15, ASAH1, PNISR, PRMT2IP, ZBTB10, DYNC2LI1, GPKOW, CYBRD1, MED30, TOMM70, NRSN2, TMEM81, PHYH, TGFBRAP1,
SDK2, TMEM255A, BTF3L4, PLN, TMEM221, INSL6, IQUB, RNF10, SLX4, HHEX, DYNC2I1, PRR19, CLPTM1L, TXNDC11, ATL3, SLC33A2, SEMA5B, PAQR5, GOLGA7, CNNM2, ZNF732, L3MBTL4, DNAJC10, PPP1R3F, LTB,
SRL, RPRM, ANKMY1, POMK, RTF1, FAM120C, COPG2, USP22, RACGAP1, COPS7A, PIK3IP1, RP2, ZNF276, SWSAP1, ENTREP3, ZNF107, LAMTOR4, RRAGC, NRARP, PLBD2, WWP2, ARHGEF11, CLASRP, SIRT2, SACK1F,
CFL2, MFSD2A, CRYZ, PDIA6, NNAT, FRAT1, RNFT1, MARCHF9, DCHS2, QTGAL, AMZ1

Decreased expression (125):
CMTM2, SIT1, KLF5, SERF1A, MMP19, SPDYE2B, FCN3, DAND5, THRSP, KCNIP3, IDUA, BRICD5, CRYGN, BMP2, PIK3C2G, MYL3, SOX30, TRPM1, PODNL1, TRIM72, GABRA1, ACP4, CFAP299, CCDC163, MATCAP2,
ASB4, XKRX, SHC4, TIMD4, CASP10, ESR1, C10orf67, AKR1D1, C17orf113, MANSC4, GDNF, NFAM1, PNMA8C, EBF3, SLC13A5, ARHGAP20, ALAS2, DAPL1, IGSF10, FNDC8, SLC47A2, BTG4, SMKR1, RBM34, SEMA6C,
FAM222B, TRIP12, TRIM38, ISCU, ZIM3, SLCO1A2, ZMAT2, ERI1, ZNF32, STBD1, PYGO2, RUMY3, CALHM2, CCK, CPNE2, INSL3, NOP14, TGFBI, ANKRD37, C22orf23, PDE6G, SFXN5, FAM174A, TCTN2, WFS1,
NAGPA, ZC3H12A, ANGPTL4, GHDC, CAMK2G, ABCD3, FRZB, C1orf54, NSD1, KIAA0513, HERPUD2, REXO1, MMACHC, PHTF1, ST8SIA6, TMEM63B, RBM12, RUNX2, DUSP5, PNPLA8, LPP, SERPING1, ANKRD39, GPR37, TASP1,
KIT, DPYSL3, CHORDC1, ARV1, MAP1LC3A, ZNF527, LOC102723564, MED13L, SHQ1, BDH2, STRAP, ANKRD45, ELOF1, PILRB, CDH13, DHX32, ARFGEF2, SLC35F2, CHCHD6, UBFD1, TLE2, ZNF280B, PIEZO2, ZNF7, CNTNAP5

Gene set: ADAMTS15
ADAM metallopeptidase with thrombospondin type 1 motif, 15. This gene encodes a member of the ADAMTS (a disintegrin and metalloproteinase with thrombospondin motifs) protein family. ADAMTS family members share several distinct protein modules, including a propeptide region, a metalloproteinase domain, a disintegrin-like domain, and a thrombospondin type 1 (TS) motif. Individual members of this family differ in the number of C-terminal TS motifs, and some have unique C-terminal domains. The protein encoded by this gene has a high sequence similarity to the proteins encoded by ADAMTS1 and ADAMTS8. [provided by RefSeq, Jul 2008] (NCBI Entrez Gene Database, 170689)
